CPC015 HEPG2 6H-paroxetine hydrochloride-10.0
Homo sapiens, Enrichr library LINCS L1000 Chem Pert

Set type: genes differentially expressed after treatment with a drug or compound
Resource: https://clue.io/

Up-regulated or higher (56):
EYA2, HDGFL3, TANC2, SLC25A4, KIF15, CYP2R1, B4GALT1, HBS1L, CCNL2, ERG28, SORBS3, CD40, RPA2, ATF7IP, C5, ITPR1, CDHR1, HIF1A, CNDP2, ALG8, HAVCR1, CLN3, CLPX, MAPKBP1, DTNA,
ELK1, DSG2, CBFA2T2, CDK10, GALNT1, ADCY9, RRP1B, TNFRSF25, IL6ST, DUS1L, SGF29, RHOV, ATP6V0E1, PPBP, TOP2A, NEU2, KLHL35, ADH5, CHRDL1, C2CD5, EBP, ECEL1, CEP104, TALDO1, PCMT1,
CREBBP, DYNC1LI2, AAK1, NR2E1, CLCN7, SMYD3

Down-regulated or lower (66):
- CA4 (carbonic anhydrase 4)
- BCLAF1 (BCL2 associated transcription factor 1)
- ZNF83 (zinc finger protein 83)
- SH3BP5 (SH3 domain binding protein 5)
- DR1 (down-regulator of transcription 1)
- HUNK (hormonally up-regulated Neu-associated kinase)
- BMP15 (bone morphogenetic protein 15)
- APPBP2 (amyloid beta precursor protein binding protein 2)
- HSPH1 (heat shock protein family H (Hsp110) member 1)
- TCERG1 (transcription elongation regulator 1)
- MELK (maternal embryonic leucine zipper kinase)
- HDAC6 (histone deacetylase 6)
- ABHD6 (abhydrolase domain containing 6, acylglycerol lipase)
- CUL4B (cullin 4B)
- COPZ1 (coat protein complex I subunit zeta 1)
- CHMP6 (charged multivesicular body protein 6)
- GABRR2 (gamma-aminobutyric acid type A receptor subunit rho2)
- ZNF862 (zinc finger protein 862)
- AHCYL2 (adenosylhomocysteinase like 2)
- TIPARP (TCDD inducible poly(ADP-ribose) polymerase)
- HLA-DRA (major histocompatibility complex, class II, DR alpha)
- ASPN (asporin)
- AP1M2 (adaptor related protein complex 1 subunit mu 2)
- CLDN7 (claudin 7)
- ARHGAP26 (Rho GTPase activating protein 26)
- ATP5MJ (ATP synthase membrane subunit j)
- APOE (apolipoprotein E)
- LINC01565 (long independently transcribed non-coding RNA 1565)
- NPM3 (nucleophosmin/nucleoplasmin 3)
- NRG1 (neuregulin 1)
- DLEC1 (DLEC1 cilia and flagella associated protein)
- CHD8 (chromodomain helicase DNA binding protein 8)
- ANKRA2 (ankyrin repeat family A member 2)
- GNAT3 (G protein subunit alpha transducin 3)
- APOC4 (apolipoprotein C4)
- CRIM1 (cysteine rich transmembrane BMP regulator 1)
- APEH (acylaminoacyl-peptide hydrolase)
- ARHGAP28 (Rho GTPase activating protein 28)
- DTX2 (deltex E3 ubiquitin ligase 2)
- IL16 (interleukin 16)
- AOX1 (aldehyde oxidase 1)
- PWP1 (PWP1 homolog, endonuclein)
- GAS2 (growth arrest specific 2)
- MPP3 (MAGUK p55 scaffold protein 3)
- ZNF821 (zinc finger protein 821)
- RAB11B (RAB11B, member RAS oncogene family)
- MYO1F (myosin IF)
- NPM1 (nucleophosmin 1)
- BNC1 (basonuclin zinc finger protein 1)
- COLGALT2 (collagen beta(1-O)galactosyltransferase 2)
- MTCL1 (microtubule crosslinking factor 1)
- BBS4 (Bardet-Biedl syndrome 4)
- FBXO21 (F-box protein 21)
- PRPF18 (pre-mRNA processing factor 18)
- CFAP68 (cilia and flagella associated protein 68)
- CARMIL1 (capping protein regulator and myosin 1 linker 1)
- KAZN (kazrin, periplakin interacting protein)
- NR4A2 (nuclear receptor subfamily 4 group A member 2)
- FAM149B1 (family with sequence similarity 149 member B1)
- ARHGEF2 (Rho/Rac guanine nucleotide exchange factor 2)
- ADRA1A (adrenoceptor alpha 1A)
- CCL5 (C-C motif chemokine ligand 5)
- CDC40 (cell division cycle 40)
- ASAP2 (ArfGAP with SH3 domain, ankyrin repeat and PH domain 2)
- ARHGAP25 (Rho GTPase activating protein 25)
- EHMT1 (euchromatic histone lysine methyltransferase 1)
